Organism: Homo sapiens
Source: Harmonizome dataset Tahoe Therapeutics Tahoe 100M Perturbation Atlas
Set type: drug perturbation
Association: gene-drug perturbation associations by differential expression of gene following drug perturbation
Measurement: gene expression by RNA-seq

Increased expression (100):
AKAP12, NAMPT, FAM13A, SDK1, PARP14, STAT1, SMAD3, NGLY1, STC1, ITPR1, ZMYND8, SAMD9, TMSB4X, LRRFIP1, ETV6, FN1, VEGFA, ESYT2, PTPRR, PARP8, PLOD2, ADM, LRRC8C, ADD3, EIF2AK2,
UBR5, BASP1, CXCL8, TFPI2, CDCP1, FAM20C, GYS1, ITGA2, FMNL2, CAMK1D, LIMCH1, MTSS1, NAP1L1, PDK3, MX2, LOXL2, B2M, SP100, OPTN, TPR, DDX60L, SLFN5, PDGFA, IFIT3, CTNNBL1,
MX1, RUNX2, IFI6, PFKP, MECOM, NPEPPS, KCTD16, KDM3A, KTN1, DLG1, P4HA1, ADAR, ANKRD36, RIOK3, MEF2A, CEP250, GPRC5A, BNIP3, WSB1, HIF1A, DNER, ZNRF1, MAML2, UBA6, BIRC3,
ATP13A3, CDH2, MAP2K1, CA12, GALNT18, PHF21A, HLA-B, HNRNPU, ABCA1, DHRS3, PIAS2, PRELID2, FBXO32, SLC5A3, RAI1, IFI44L, YEATS2, DDIT4, PID1, IFIH1, BTG1, PFKFB4, TPD52, SLC44A1, KDM2A

Decreased expression (100):
CD44 GAPDH PCBP2 FNDC3B VIM MYC PHLDA1 CD55 GLCCI1 LOX HSPA5 SIPA1L1 EGR1 ANKRD28 ARIH1 UBC PDE4D MAGI2 NTN4 GPC6 ABL2 FTL EEF2 TNNC1 PDIA3
PABPC1 GRB10 IMMP2L RAP1B VMP1 P4HB POTEF AADAC SEC31A AKAP13 USP34 HNRNPC HSP90AB1 ZSWIM6 COPA ZBTB20 PALM2AKAP2 RPLP1 KSR1 TGM2 DSCAM IL1R1 SBF2 KYNU DPYD
VCL BLZF1 PDLIM5 MBNL1 RPLP0 DDIT3 IQGAP1 APLP2 RPL23 TUT7 MAP4K4 TOP1 SLC4A7 YBX1 TBC1D8 TMSB10 RAB1A EXOC6B NAV2 GLIPR1 PITPNC1 ERN1 RAB5A OSMR RAB7A
FBXO11 MBD5 ANKRD17 NDRG1 CCT4 STK38L MON2 GNB1 JUN MSRB3 NABP1 SAMD4A DCBLD2 NCOA7 SEMA3A CCSER1 RPL12 RHOA NF1 HMGA1 SRP54 SLC38A2 WLS NRG1 SPRED2

Gene set: Topotecan (hydrochloride)_NCI-H1792
Topotecan (hydrochloride) perturbation in NCI-H1792 cell line (Tahoe Therapeutics)
